# CPD001 MCF7 24H-ethacrynic acid-10.0

Organism: Homo sapiens
Source: Enrichr library LINCS L1000 Chem Pert
Set type: genes differentially expressed after treatment with a drug or compound
Resource: https://clue.io/

Up-regulated or higher (70):
- AASS (aminoadipate-semialdehyde synthase)
- ABCA5 (ATP binding cassette subfamily A member 5)
- ABCA6 (ATP binding cassette subfamily A member 6)
- APBA1 (amyloid beta precursor protein binding family A member 1)
- ATN1 (atrophin 1)
- ATRAID (all-trans retinoic acid induced differentiation factor)
- ATXN2L (ataxin 2 like)
- BNC2 (basonuclin zinc finger protein 2)
- CARD10 (caspase recruitment domain family member 10)
- CFH (complement factor H)
- CFLAR (CASP8 and FADD like apoptosis regulator)
- CHN2 (chimerin 2)
- CYLD (CYLD lysine 63 deubiquitinase)
- DDB2 (damage specific DNA binding protein 2)
- DDX31 (DEAD-box helicase 31)
- DNMT1 (DNA methyltransferase 1)
- DRAM1 (DNA damage regulated autophagy modulator 1)
- DUSP22 (dual specificity phosphatase 22)
- ERGIC3 (ERGIC and golgi 3)
- FBXO24 (F-box protein 24)
- FOXC2 (forkhead box C2)
- GPC1 (glypican 1)
- H2AX (H2A.X variant histone)
- HNRNPA3 (heterogeneous nuclear ribonucleoprotein A3)
- HSPA1L (heat shock protein family A (Hsp70) member 1 like)
- HTR5A (5-hydroxytryptamine receptor 5A)
- HUNK (hormonally up-regulated Neu-associated kinase)
- IFT122 (intraflagellar transport 122)
- IGKC (immunoglobulin kappa constant)
- IL16 (interleukin 16)
- INF2 (inverted formin 2)
- ING1 (inhibitor of growth family member 1)
- INPP5D (inositol polyphosphate-5-phosphatase D)
- ITGB1BP1 (integrin subunit beta 1 binding protein 1)
- KCND3 (potassium voltage-gated channel subfamily D member 3)
- KCNN4 (potassium calcium-activated channel subfamily N member 4)
- LDB3 (LIM domain binding 3)
- LOC100170939
- MAP2K2 (mitogen-activated protein kinase kinase 2)
- MEIS3P1 (Meis homeobox 3 pseudogene 1)
- METTL4 (methyltransferase 4, N6-adenosine)
- MT1G (metallothionein 1G)
- MTMR7 (myotubularin related protein 7)
- NBR1 (NBR1 autophagy cargo receptor)
- NCR3 (natural cytotoxicity triggering receptor 3)
- NOC2L (NOC2 like nucleolar associated transcriptional repressor)
- NR0B2 (nuclear receptor subfamily 0 group B member 2)
- PGAM1 (phosphoglycerate mutase 1)
- POLR1HASP (POLR1H antisense, pseudogene)
- PPWD1 (peptidylprolyl isomerase domain and WD repeat containing 1)
- PROS1 (protein S)
- PRPF18 (pre-mRNA processing factor 18)
- PTPRO (protein tyrosine phosphatase receptor type O)
- RASL10A (RAS like family 10 member A)
- RPAP1 (RNA polymerase II associated protein 1)
- RPS6KB1 (ribosomal protein S6 kinase B1)
- RTN3 (reticulon 3)
- SH3BP5 (SH3 domain binding protein 5)
- SIGLEC8 (sialic acid binding Ig like lectin 8)
- SPICE1 (spindle and centriole associated protein 1)
- TNFAIP8 (TNF alpha induced protein 8)
- UBQLN2 (ubiquilin 2)
- ZNF821 (zinc finger protein 821)
- ZNF83 (zinc finger protein 83)
- ZNF839 (zinc finger protein 839)
- ZNF84 (zinc finger protein 84)
- ZNF93 (zinc finger protein 93)
- ZNRF4 (zinc and ring finger 4)
- ZP2 (zona pellucida glycoprotein 2)
- ZRSR2 (zinc finger CCCH-type, RNA binding motif and serine/arginine rich 2)

Down-regulated or lower (134):
DEGS1 IL1B SACK1E MAPKAPK5 APAF1 PSME2 C2CD2 CES3 NRG1 CDC16 RAB31 CDKL5 DBN1 GUCY1A2 DUSP3 IFNA2 BLK GABRG2 FOLH1 FXYD3 EED ALAD AMD1 EML3 CIAO3
MYL9 HFE PIP4K2B NAV2 ADAM5 ACTR5 FRAT1 ATP6V1D ALOX12 ANKRD2 ERI2 CDC14A TRAPPC13 ADCY1 KIFBP ACO2 LSR ATP6AP2 AKR1C1 ARMC8 GK CAPNS1 CYP2D6 CPLANE1 ALDH3B1
JMJD6 ARID1A OXCT1 FUBP1 CALR ACADL DCPS ZC2HC1C DNAJA2 CD24 COL5A1 TFDP1 WIPF2 EGFR CD86 CACNB1 CHRNA4 CASP3 COMT HROB FGFR1 FERMT2 ACTB H2BC5 FGFR2
RPN1 ISL1 DAXX ATP5MJ ARSB CENPC CRYBB1 KHDC4 ELMO1 CAPRIN1 PAGR1 ANXA3 GPX7 FBXW7 NRCAM PPP1R13B NOP14-AS1 ADAMTS9 ARF5 TIMM17B GNPDA1 EIF4EBP1 ANXA5 ELF5 AASDHPPT
ACOT13 NGRN GABBR2 GNAS CASP10 GTF2A1 KIF14 LAGE3 CLDN9 GPATCH3 APPBP2 ASB1 GPM6A COA1 IL1R1 ANKRD13C-DT H2AC8 GOLGA7 GABRA5 STAT5B DCAKD IKBKE FBRS ARIH2 CD47
GNAI3 PTPRC GFI1B ARHGEF40 ARL1 GATA3 COL4A6 ADGRE3 FRAT2
